LJP006 HA1E 24H-PI-103-0.37
Homo sapiens, Enrichr library LINCS L1000 Chem Pert

Set type: genes differentially expressed after treatment with a drug or compound
Resource: https://clue.io/

Up-regulated or higher (90):
ADIRF, CREBL2, SYNE2, MEF2C, CTSK, KLHL24, SOX4, EVI2A, GPX4, IRS1, TRAPPC6A, WDR19, ANKRD36B, GREM1, HPGD, ATP9A, C5, NETO2, CA2, APOD, GPR37, TFF1, DEPP1, TMSB15B, HSD17B11,
COL8A2, IRS2, ETV5, CHI3L1, TRIB2, INSR, DPYSL2, SPSB3, MAFF, MLPH, EPAS1, PDGFD, MME, IKBKB, GULP1, TMSB15A, ANGPTL2, GJA1, PRKAR2B, MAP3K5, HES1, GPNMB, TGIF1, SULF1, ADGRG6,
DUSP6, CD44, SLC25A6, PDK4, TRIM2, CDKN1A, SLC35E2B, RAPGEF5, FOXO4, CALCOCO1, HBP1, EFEMP1, EDN1, HSD17B2, IQGAP1, GSDMB, KCNJ2, CDK19, CEBPD, YPEL1, CD55, IL7, TFPI2, ACTA2, MMP2,
FBLN1, ENTREP1, PDE4B, PHIP, SGK1, HMGB3, STS, NOP53, LETMD1, TIAM1, MPDZ, AGR2, HSPA2, XIST, ID4

Down-regulated or lower (106):
FKBP10, PGK1, LOC100505650, DEFB1, ROBO1, SORD, LOX, QPRT, AFP, AK4, ALDH18A1, UGT2B28, DDIT4, PLOD2, PSMD14, TRIM16, ATP1B1, UAP1, COL9A3, SCD, SRPRB, P4HA2, LRRC59, PRSS2, ODC1,
CTSC, KRT10, NOP56, PSPH, AOC1, FNDC3B, KRT4, CPVL, HMGCS1, SLC2A6, YWHAB, PITX1, BNIP3, MUC16, MAL, ALDOC, RRBP1, PRDX4, ATP1A1, ADGRG1, DHRS2, KRT6A, GPC3, SERPINE2, LAPTM4B,
HSPA5, ME1, PDIA6, TARS1, VDAC1, ABAT, PDGFC, PAX8, CDKN2A, FAH, SCARB1, SPRR1B, OAT, AUTS2, ANXA6, SLC16A3, DHCR7, UCHL3, PEG3, SQLE, INSIG1, UFM1, ATP1B3, KAZN, NPR3,
PDIA3, S100A2, DHCR24, CCL2, FAM162A, RPN2, RDH11, SSR1, SLPI, ALDOA, L1CAM, HILPDA, PFN2, IGFBP3, TNFAIP3, SELL, KDELR3, RHCG, FKBP14, PGM1, MLLT11, CD58, TSLIG3A, PYCR1, BST2,
NME1, SLC39A14, TFRC, GALNT2, EGF, RRS1
